Gene list: GSE150055_0_v_2_melphalan_human
Species: Homo sapiens
Database: Harmonizome dataset RummaGEO Drug Perturbation Signatures
Description: control replicate scvi273 hipsc derived cardiomyocytes developmental stage day 23 differentiated cells cell line scvi 273 agent standard medium dmso cms vs mel+nac replicate scvi273 hipsc derived cardiomyocytes developmental stage day 23 differentiated cells cell line scvi 273 agent standard medium melphalan nac supplementation cms (RummaGEO, )
Study: GSE150055
Link: https://rummageo.com/term-search?q=GSE150055
Set type: drug perturbation
Association: gene-drug perturbation associations by differential expression of gene following drug perturbation
Measurement: gene expression by RNA-seq

Increased expression (647):
ABCA5, ABCG4, ABHD4, ABRA, ABTB2, ACER2, ACHE, ACO2, ACTA1, ACTBL2, ADAM19, ADAMTSL4, ADCY5, ADGRF4, ADIPOR1, ADPRHL1, ADRB2, AEN, AK1, AKR1B1, ALAS1, ALDH1B1, ALLC, ANGPT1, ANK1,
ANKRD1, ANKRD18A, ANKRD18B, ANKRD33B, ANXA1, ANXA8L1, AOPEP, AP1S1, APBB1, APLP1, APLP2, APOBEC3C, APOE, AQP10, ARF3, ARIH2, ARMH4, ARPC5L, ASB1, ASCC3, ASF1B, ATF3, ATG9A, ATP1A2, ATP1A4,
ATP2B4, ATP6AP1, ATP6V0A1, ATP6V0D1, ATP6V1G2, B3GNT2, B4GALNT3, BACE1, BAX, BBC3, BCAM, BCL2L1, BIRC7, BLCAP, BLOC1S2, BSDC1, BTG2, C12orf75, C1orf105, C1S, CACNA1B, CACNG6, CALCOCO1, CASP9, CATSPER4,
CAVIN4, CCBE1, CCDC90B, CCND1, CCND2, CCP110, CCRL2, CCSER2, CD52, CDC42BPG, CDC50A, CDH8, CDKN1C, CDPF1, CEACAM1, CEL, CEMIP2, CEND1, CEP85L, CES2, CHEK2, CHMP4B, CHORDC1, CHPF, CHPT1,
CILP2, CKB, CLDN4, CLDN6, CLIC5, CLN8, CLPTM1, CLSTN3, CNN3, COA4, COL17A1, COL21A1, COL9A2, COPA, CORIN, COX6A1, CPA4, CPE, CRYAB, CSDC2, CSPG4, CSRP3, CTF1, CTSV, CTSZ,
CYB5D2, CYB5R1, CYFIP2, CYP2J2, CYSTM1, DACT1, DAGLA, DCTN2, DDB1, DDB2, DDR1, DENND2A, DENND5A, DEPP1, DESI2, DGKI, DIXDC1, DLGAP3, DNAI3, DNAJB5, DNASE1L1, DSC3, DUOXA2, DUSP28, DUSP3,
DUSP8, DZIP3, EBLN1, EDA2R, EDEM3, EDN2, EEF1A2, EEF2, EFNB1, EFR3A, EGFL7, EIF1B, ELAPOR2, ELFN1, ELL2, EML2, ENOX2, ENTPD4, EPHA2, EPHA4, EPS8L2, EPSTI1, ETFB, ETV5, F11R,
FAM222A, FAM78A, FASLG, FASN, FAXDC2, FBH1, FBXO2, FBXO22, FBXO32, FBXO44, FCSK, FDXR, FGF1, FKBP10, FLOT1, FNDC4, FOXI3, FST, GABRE, GADD45A, GAL3ST4, GAMT, GDF11, GDF15, GDF2,
GFOD1, GGT5, GIPR, GJB3, GLCCI1, GLIPR2, GLRX, GLS2, GMPR, GOLIM4, GPC1, GPR22, GPX3, GREB1L, GRN, GSN, GSTK1, GYG1, H1-2, H2AC19, H2AC6, H2BC11, H2BC12, H2BC21, H2BC4,
H2BC5, H3C13, HAGH, HAP1, HBEGF, HMCES, HMOX2, HOPX, HOXB1, HRC, HSD17B14, HSPA4L, HSPB8, HTRA1, ICA1, ID1, IDH2, IER3, IER5, IFITM1, IFITM2, IGFBP4, IGFBPL1, IGSF3, IL31RA,
IL4R, INKA2, INPP5D, INPP5F, INTS6L, IP6K3, ISCU, ITGA6, ITGA7, ITGAV, ITM2A, ITM2C, ITSN1, JAG1, JCAD, JOSD2, JUN, JUND, KATNAL1, KAZALD1, KBTBD8, KCNJ4, KCTD10, KDM4F, KEAP1,
KEL, KIAA0232, KIAA0513, KIF5C, KIFAP3, KLC1, KLHDC7A, KLHL2, KLLN, KRABD2, LACC1, LAD1, LAMA1, LAMA4, LAMC1, LETMD1, LGI4, LIF, LIMK2, LIN9, LIPH, LITAF, LIX1, LMBRD2, LMOD2,
LOC102724023, LOC102724428, LPCAT2, LRP10, LRPAP1, LRRC4, LRRTM3, LSMEM2, LYNX1, LYPD6, LYPD6B, LZTFL1, LZTS3, MAFB, MAFK, MANBA, MAP1LC3A, MAP3K12, MAPRE3, MARCHF6, MASP1, MAST4, MASTL, MCAM, MDGA1,
MDH2, MDM2, MDP1, METAP1, MFGE8, MGST3, MINDY4, MIXL1, MKNK2, MMP11, MMP15, MMP2, MPC2, MS4A3, MSANTD3-TMEFF1, MSX2, MTCH1, MTFR1L, MUC19, MXRA7, MYL12A, MYO6, MYOZ2, N4BP3, NATD1,
NCCRP1, NDFIP2, NDNF, NDRG2, NDUFA7, NDUFAF6, NECAB3, NEK7, NES, NEURL1B, NFX1, NGFR, NHSL3, NID2, NINJ1, NKAIN4, NOMO1, NPPB, NPPC, NPTXR, NTN1, NUDT7, NUTF2, NXN, OCRL,
ODAM, OGDH, OLFML3, OPTC, ORAI2, ORAI3, P2RX1, P3H2, PCBP4, PCNA, PDE4DIP, PDLIM1, PDXP, PFDN1, PGF, PHLDA2, PHLDA3, PHLDB3, PHPT1, PHTF1, PIDD1, PIK3IP1, PITPNB, PITPNM1, PITRM1,
PKD1L2, PLA2G4C, PLB1, PLCD3, PLEKHA1, PLEKHA5, PLK3, PLXNB3, POLH, POPDC1, PPL, PPM1D, PPM1K, PPP1R15A, PRKAG2, PRKCD, PRKX, PRNP, PRODH, PRSS23, PSAPL1, PSTPIP2, PTCHD4, PTGR2, PTPN11,
PTPN21, PTPRA, PTPRE, PTPRH, PTPRU, PXDN, PXMP2, PYGB, QARS1, RAB11FIP1, RAB11FIP5, RAB3B, RAI14, RAP1GAP, RAPGEF3, RASL10B, RASL11B, RBPMS2, RCAN1, RECK, REEP2, RETSAT, RFX5, RGS5, RHBDD2,
RHOBTB2, RHOC, RHOD, RIC8A, RIMS3, RIPOR2, RNF103, RPRD1B, RPS19, RPS27L, RPS6KA1, RRAS, RRM2, RRM2B, RTN4R, S100A13, S100A6, S1PR1, SACK1C, SACK1G, SACK1H, SALL4, SBK2, SCAF1, SCHIP1,
SCN5A, SDC1, SDC3, SDC4, SDHAF4, SELENBP1, SELENOI, SELENON, SEMA3B, SEMA6B, SENP5, SERINC2, SERP2, SERPINB1, SERPINF1, SERTAD2, SESN1, SESN2, SFTPA2, SH3TC2, SHB, SHC1, SHISA5, SHROOM2, SIDT2,
SIRT2, SLC12A4, SLC16A12, SLC16A5, SLC17A9, SLC1A3, SLC22A17, SLC25A11, SLC25A20, SLC25A45, SLC26A9, SLC27A6, SLC29A4, SLC30A5, SLC38A1, SLC38A2, SLC39A10, SLC43A2, SLC45A2, SLC6A2, SLC6A6, SLIT2, SLMAP, SOD3, SORT1,
SPATA18, SPC24, SPDYE2B, SPHK1, SPINK1, SPINK4, SPINT1, SPTB, SPTLC2, SRCIN1, SRD5A3, SS18L1, SSH2, ST14, ST3GAL2, STAT6, STAU1, STING1, STK16, STK17A, STN1, STRBP, STUM, STX3, STXBP1,
SULF2, SV2A, SYNGR1, SYNPO2L, SYT7, SYTL1, TAX1BP3, TBC1D9, TCAP, TCTA, TDRP, TEAD4, TECRL, TENT5B, TERF2IP, TEX2, TGFB1, TGFB3, TGM2, TIGAR, TIMP1, TIMP3, TM7SF3, TMED4, TMEM127,
TMEM200C, TMEM40, TMEM51, TMEM63B, TMEM67, TMEM71, TMEM80, TNFRSF10A, TNFRSF10B, TNFRSF10C, TNFRSF10D, TNFRSF12A, TNFRSF21, TNNI3, TNNT1, TP53I3, TP53INP1, TP53INP2, TRAK1, TRAPPC14, TRH, TRIB1, TRIM22, TRPC1, TRPM2,
TRPV6, TSPAN11, TTC39A, TTR, TUBA4A, TUBB6, TUBB8, TXLNB, TXNRD2, TYMS, UBE2J1, UBE3B, UCP2, UFD1, UGCG, UNC5B, USB1, USH1G, USP12, USP18, USP2, USP29, USP32, VAMP8, VANGL2,
VAT1L, VLDLR, VSIR, VWA7, VWDE, WBP2, WDR45, WFS1, WIPI1, XPC, XPO4, YPEL3, ZBTB42, ZDHHC7, ZFYVE16, ZMAT3, ZNF385A, ZNF467, ZNF611, ZNF706, ZNF768, ZNRF1

Decreased expression (894):
AADAT, AAR2, AARS1, AATF, ABCA3, ABCA8, ABL1, ABLIM1, ABLIM3, ACTA2, ACTG1, ACTG2, ACVR2A, ADAM12, ADAM22, ADAM28, ADAMTS14, ADAMTS19, ADAMTS2, ADAMTS3, ADAMTS5, ADAMTS6, ADAMTS8, ADAMTS9, ADAMTSL1,
ADCY2, ADD2, ADGRB3, ADGRL3, ADNP, AFF2, AFF3, AFG2A, AGAP1, AGPAT3, AIRIM, AKIRIN2, ALDH1L2, ALPK2, AMER1, AMPH, ANAPC1, ANKRD17, ANKRD44, ANKRD63, ANLN, ANO1, ANO10, ANO4, ANO6,
ANXA3, APBA1, APBA2, APBB2, ARB2A, ARHGAP11A, ARHGAP19, ARHGEF3, ARID1B, ARL6IP1, ARMH3, ARNT2, ARPP21, ASB2, ASH1L, ASNS, ASPM, ASTN2, ATF4, ATM, ATP2B1, ATP8A2, ATP9B, ATRNL1, ATXN1,
AURKA, B3GNT5, BABAM2, BAMBI, BBS9, BBX, BCAS3, BCAT1, BCL6B, BDNF, BIRC5, BMERB1, BMP10, BNC2, BORA, BTBD7, BUB1, BUB1B, C1orf116, C6orf58, CACHD1, CACNA1C, CACNB2, CADPS2, CALN1,
CAMK4, CAPRIN1, CARS1, CCAR1, CCDC138, CCDC171, CCDC3, CCDC6, CCDC85C, CCDC97, CCNB1, CCNB2, CCNF, CCNJL, CDC20, CDCA2, CDCA3, CDCA7L, CDCA8, CDH11, CDH13, CDH19, CDH2, CDK14, CDK5RAP2,
CDK6, CDKAL1, CDON, CDR2, CEACAM21, CENPE, CENPF, CEP112, CEP135, CEP55, CEP89, CHD1, CHGB, CHML, CHST10, CITED2, CKAP2, CKAP2L, CLASP1, CLMB, CLMP, CLSTN2, CLYBL, CNTLN, CNTN1,
CNTN3, CNTN4, CNTNAP3, CNTRL, COBL, COL14A1, COL22A1, COL23A1, COL24A1, COL25A1, COL26A1, COL28A1, COL8A1, COLEC10, COTL1, CPSF6, CRACD, CREB3L2, CRIM1, CRISPLD2, CRTC3, CRYBG3, CSMD1, CSTF2T, CSTPP1,
CTBP2, CTCF, CTDP1, CTNNA3, CTNND2, CTPS2, CUBN, CUX1, CXCL10, CYB5D1, DAAM1, DAAM2, DACH1, DAND5, DDN, DDX10, DDX20, DDX27, DENND11, DENND1A, DEPDC1, DHH, DHRS3, DHX9, DIP2C,
DIRAS3, DISC1, DLC1, DLGAP1, DLGAP5, DMD, DMKN, DNAAF3, DNAH14, DNAJB6, DNMBP, DOCK1, DOCK11, DOCK3, DOCK4, DOCK5, DOK6, DOP1B, DPF3, DPP10, DPP9, DPYSL5, DROSHA, DTD1, DTWD2,
DUSP5, DYM, DYNC2H1, DYSF, ECE1, ECT2, EDA, EEPD1, EFCAB11, EFCAB6, EFNA5, EFNB2, EFNB3, EGFLAM, EHMT1, EIF4A3, EIPR1, ELAC2, EMILIN1, ENOX1, ENTREP2, EPAS1, EPB41L3, EPN3, EPRS1,
ERBB4, ERC1, EREG, ERGIC1, ETS1, ETS2, ETV6, EXOC4, EXOC6B, EXT1, F2R, FAF1, FAM124A, FAM171A1, FAM181B, FAM241A, FAM90A1, FARS2, FAT3, FAT4, FBXL17, FBXL22, FBXL7, FBXO17, FBXO40,
FCHSD2, FER, FEZ2, FGF12, FGGY, FHIT, FIGN, FILIP1, FLRT2, FLT3, FMNL3, FMO1, FNBP1L, FOXF1, FOXJ2, FRMD5, FRMPD3, FRY, FSD2, FTO, FTSJ1, FUBP1, FUT8, FXYD6-FXYD2, FZD1,
G2E3, GALNT15, GALNT18, GARS1, GATA4, GATA6, GATAD2B, GBP4, GDF6, GFRA1, GLB1L2, GLI3, GMDS, GMPS, GNG7, GNPDA1, GPC3, GPC5, GPC6, GPHN, GPM6A, GPR158, GPR27, GPSM2, GPT2,
GPX8, GRB10, GREM1, GREM2, GRIA4, GRWD1, GTF2IRD2B, GTSE1, GUCY1A2, GULP1, HDAC4, HDAC9, HDGF, HECTD2, HECW2, HEY2, HIC1, HIVEP3, HMGA2, HMGB2, HNRNPA0, HNRNPD, HNRNPF, HNRNPU, HNRNPUL1,
HOOK3, HPCAL4, HRH2, HSPB3, HSPBP1, ICE1, ID4, IFIT1, IGF2BP1, IGFBP3, IL17RD, IL1RAP, IL1RAPL1, IMMP2L, INAFM2, INO80, INPP4B, INPP5A, INTS4, IPO4, IQCB1, IQGAP2, IRX4, ITGA1, ITGA8,
ITPK1, ITPR1, ITSN2, JPH2, JRK, KALRN, KANK1, KATNIP, KCNIP2, KCNIP4, KCNMA1, KCNN2, KCNQ1, KCNQ5, KCNT2, KCTD16, KDM3B, KDM5B, KHDRBS2, KIAA0319, KIAA0586, KIAA1549, KIAA1549L, KIF11, KIF14,
KIF15, KIF16B, KIF20A, KIF26B, KIF2C, KIF4A, KLF12, KLHL23, KLHL25, KNL1, KNSTRN, KPNA2, LAMA2, LARGE1, LARP1, LARS1, LARS2, LASP1, LCLAT1, LDAF1, LDB2, LDB3, LDLRAD3, LEF1, LEPROT,
LGALS12, LIMA1, LINGO1, LMNB1, LMNB2, LMOD1, LONRF2, LPCAT3, LPP, LRCH1, LRFN5, LRIG1, LRMDA, LRP3, LRRC55, LRRC7, LRRD1, LSAMP, LY6H, LYRM4, MAB21L2, MACROD1, MACROD2, MAD1L1, MAF1,
MAGI2, MAN1C1, MAP4, MAPT, MARCHF1, MARCHF11, MARCKS, MATN3, MAVS, MAZ, MBD5, MBOAT1, MCC, MCM6, MDK, MDN1, MED10, MED13, MEIS2, METAP1D, MEX3A, MFAP4, MGMT, MIPEP, MLST8,
MMACHC, MMP14, MMP16, MORC2, MPP2, MPZL1, MRPS27, MSI2, MSL3B, MSRA, MSS51, MTA2, MTARC1, MTHFD2, MTMR4, MTSS1, MTUS2, MYADM, MYC, MYLK, MYO1E, MYO5B, MYO5C, MYOF, MYOM1,
MZT2B, NAB2, NALF1, NAV3, NBEA, NCAPD2, NCK2, NCOA1, NCOA2, NCOA5, NCOA7, NCOR1, NDC80, NEDD4L, NEGR1, NEK11, NEK2, NEK6, NELL1, NEXMIF, NFATC1, NFIA, NFIB, NFIX, NHEJ1,
NIBAN1, NIBAN2, NIN, NKAIN3, NLE1, NLN, NLRP14, NLRP2, NME6, NOL9, NOP53, NOP58, NPRL3, NRK, NRP1, NRP2, NSD2, NTM, NTNG2, NTRK2, NUP160, NUP50, NUP98, OSBP, OSR1,
P2RY1, PAK1IP1, PALD1, PALLD, PALM2AKAP2, PARD3, PARP12, PATJ, PBRM1, PBX1, PBX3, PCBP3, PCDH18, PCDH7, PCDHAC2, PCDHB3, PCF11, PCLO, PCSK6, PDCD11, PDE1C, PDE3A, PDGFD, PDGFRB, PDS5B,
PDZD2, PDZRN3, PEG10, PELP1, PHACTR1, PHF19, PHF20, PHGDH, PHKA1, PHKA2, PHLDB2, PIBF1, PIEZO2, PIGU, PIMREG, PKN1, PKNOX2, PKP2, PLAT, PLCB1, PLCL2, PLCXD1, PLCXD3, PLD5, PLK1,
PLK2, PLPP3, PM20D1, PMEPA1, PODXL2, POLA1, POLDIP3, POLR1A, POPDC2, PPARGC1B, PPM1L, PPP1R1A, PPP1R9A, PRC1, PRDM16, PRDM6, PRIMA1, PRKCA, PRKCB, PRKD1, PRKG1, PRKN, PRMT2IP, PRPF6, PRR16,
PRRC2C, PSAT1, PSRC1, PTGIS, PTPRD, PTPRG, PTPRK, PTPRM, PTPRT, PTTG1, PTX3, PUM1, PWP1, PYCR1, PYGL, PYGO1, QKI, QRICH1, QSER1, QSOX1, R3HDM2, RAB32, RABGAP1L, RACGAP1, RACK1,
RALGAPA2, RALGPS1, RALYL, RAPGEF1, RAPGEF4, RBM15, RBM20, RBM24, RBM38, RBMS3, RCN1, RCOR1, RCSD1, RELN, REPS1, RGS2, RGS6, RIMS1, RIMS2, RNF144A, RNF150, RNLS, ROBO1, ROBO2, ROBO4,
RPAP1, RPAP2, RPL18A, RPL32, RPL35, RPS15A, RPS16, RPS2, RPS5, RPS6, RPS6KA2, RPSA, RPTOR, RSU1, RTL6, RYR2, S1PR3, SACK1D, SAMD12, SAPCD2, SATB2, SBF2, SCAPER, SCFD2, SDK1,
SDK2, SEMA3D, SEMA3G, SEMA4D, SEMA5A, SEMA6A, SEPTIN11, SERTAD4, SETD2, SETD4, SGO2, SH3BP4, SH3RF3, SHISA3, SHMT2, SIPA1L1, SIPA1L2, SIX4, SLC16A10, SLC16A2, SLC16A9, SLC24A3, SLC39A11, SLC44A5, SLC4A4,
SLC8A1, SLC9A9, SLCO3A1, SMARCA4, SMARCC1, SMC4, SMIM29, SMOC2, SMYD1, SMYD3, SMYD5, SNCAIP, SND1, SNTB1, SNX18, SNX29, SOBP, SORBS1, SORBS2, SORCS1, SORCS2, SORCS3, SOS1, SOX5, SOX6,
SPACA5, SPIDR, SPOCK3, SPON1, SRBD1, SRGAP1, SRMS, SRSF3, SSRP1, ST6GALNAC3, ST6GALNAC5, STAC, STARD4, STS, STX8, STXBP4, STXBP6, SUPT3H, SYNE2, SYNPO2, SYT13, TACC2, TAPBP, TARS1, TASOR2,
TBC1D16, TBC1D32, TBC1D5, TBCD, TBL1XR1, TBX18, TBX20, TBXAS1, TCF7L2, TENM2, TENM3, TET2, TFCP2, TGFB1I1, TGFBR3, THADA, THAP11, THSD4, THSD7A, THSD7B, THY1, TLE4, TLN2, TMEM132C, TMEM147,
TMPO, TNFAIP3, TNKS, TNNI1, TOB2, TOP2B, TOP3A, TP53BP2, TPK1, TPM4, TPX2, TRAPPC9, TRERF1, TRIL, TRIM24, TRIM28, TRPS1, TSC22D2, TSC22D3, TSC22D4, TSPAN5, TSPAN9, TSPYL5, TTC27, TTC28,
TTK, TTLL1, TUBA1C, TULP4, UBAP2L, UBE2C, UBE2D2, UBQLN1, UBQLN2, ULK4, UNC13B, UNC5C, UNC5D, UPF2, URB2, USP24, USP7, UTP20, UVRAG, VAC14, VANGL1, VARS1, VMA22, VPS13B, VPS13D,
WAC, WARS1, WDFY3, WDPCP, WDR35, WDR7, WDR70, WIPF3, WNK1, WNK2, WNT5A, WWOX, XAB2, XPO5, XPOT, YARS1, YOD1, YY1, ZBED4, ZBTB12, ZC3H12B, ZC3H13, ZC3HAV1L, ZFP30, ZFP36L2,
ZFR, ZHX2, ZMAT4, ZNF300, ZNF33A, ZNF362, ZNF436, ZNF445, ZNF512, ZNF532, ZNF618, ZNF638, ZNF697, ZNF711, ZNF721, ZNF746, ZNF84, ZRANB3, ZSCAN5B
